Gene set: 24hr azathioprine
Species: Rattus norvegicus
Database: Enrichr library TG GATES 2020
Set type: genes differentially expressed in rat or human cells and tissues after a compound
Resource: https://toxico.nibiohn.go.jp/english/

Genes (132):
Ca3, Cd63, Scn1b, Nop58, Sectm1b, Aig1, Hykk, Hsd17b2, Trmt61a, Ctps1, Pabpc4, Cyp26a1, Bcl2l11, Paox, Nceh1, Gpr146, Ubash3a, Adora1, Spa17, Sri, Slc22a25, Mt2, Slco1a6, Tob2, Phgdh,
Cry1, Cyp3a9, Gck, R3hdm2, Spc24, Galk1, Sh3bp5, Klrg1, Adh4, U2surp, Crebrf, Lmo7, Pla2g12a, Epcam, Hyi, Prim1, Atp8a1, Comtd1, Mtmr12, Stac3, B4galnt1, Orc5, Gpam, Cenpm, Lbp,
Fhip2a, Mx2, Hspa14, Twnk, Slc3a1, Zfp518b, Hyls1, Slc38a3, Slc22a4, Smc4, Smad5, Bco1, Mknk2, Tpmt, Zfp958l1, Mcm4, Rcan2, Dph5, Fam13a, Cyp17a1, Dusp6, Ptgis, Tcn2, Igtp, Mup4l1,
Irf7, Tmt1b, Crem, Lpin1, Vegfb, Mcf2l, Tubb4b, Serpina7, LOC102555400, Micu3, Gfra1, Htatip2, Pde4b, Sez6, Fgf1, Hnrnpa1, Ccdc66, Slc6a9, Uspl1, Wfdc3, Acmsd, Abcg5, Nfil3, Fkbp5, Pclaf,
Il6r, Slfn3, Rbm39, Aldh1a1, Akr7a3, Cnot6l, Ctps2, Gde1, Bmpr2, Tmcc2, Klf12, Nifk, Mak16, Fabp5, Cyp1a1, Psma7, Rbl1, Dpy19l3, N4bp2l1, Miox, Scap, Cyp2j3, Ndufaf4, Nox4, Ptger3,
Mtmr7, Ube2o, Prkaa1, Cryl1, Cul2, Fads2, Zfp266
